Gene set: AA-19-SX47_0.1uM
Species: Homo sapiens
Database: Harmonizome dataset NIBR DRUG-seq U2OS MoA Box Gene Expression Profiles
Description: Dose=0.1uM, 2-(3,4-Dichlorophenyl)-1-[2-(1-pyrrolidinylmethyl)-1-piperidinyl]ethanone, OPRK1 agonist targeting OPRK1 (Novartis, 5244802)
Link: https://pubchem.ncbi.nlm.nih.gov/compound/5244802
Set type: drug perturbation
Association: gene-drug perturbation associations by differential expression of gene following drug perturbation
Measurement: gene expression by RNA-seq

Increased expression (2):
BUD31, GBP5
